Gene set: Screening Requirement Mevalonate Cardiomyocyte GSE111853 2
Species: Homo sapiens
Database: Enrichr library RNAseq Automatic GEO Signatures Human
Study: GSE111853
Set type: genes differentially expressed between conditions of a GEO RNA-seq study

Up-regulated or higher (250):
ABC14-864958H18.2 AC002310.11 AC007192.4 AC013264.1 AC024937.6 AC090094.1 AC136289.1 AC138969.4 AC241585.1 ACKR4 ACSS3 ADARB1 ADGB ADPRH AFF2 AKIP1 ALG8 ALMS1 ANKMY2 ANKRD36B ANKRD50 AP1S1 AP3B2 APOBEC3D APOL4
ARHGAP44 ARHGAP6 ARMC12 ATF1 ATG4C ATL1 ATOSB ATP6AP1L BACH2 BCL7C BCORL1 BEX2 BRD7 BRINP2 C1orf21 C2orf76 C8orf44-SGK3 CACNB4 CALN1 CAMK4 CAPN12 CAPN3 CCDC163 CEP89 CFAP91
CH17-258A22.4 CLMB CNTROB COMMD3-BMI1 CPLANE1 CSPG4P11 CSPG4P12 CSRP1 CUL9 CYGB CYP2D7 DAW1 DCLK3 DCP1B DENND2B DNAAF3 DNAI3 EEF1AKMT2 EFCAB6 EGFR EPHA4 EPPK1 EPS8L3 FAM114A1 FAM133A
FAM161B FAM78B FBXO16 FBXO6 FGF1 FGF9 FIG4 FKBP9P1 FUOM GBA1LP GDF2 GDF7 GLTP GOLGA2P3Y GOLGA6L7 GOLGA8M GPR137B GPR62 GUSBP1 GYS2 HAAO HCFC1R1 HLA-J HNRNPLP2 IER5L
IGFLR1 INVS IQGAP2 IRS1 ITPR2 JDP2 KCNJ4 KCTD16 KIF6 KLF4 KLHL15 KLHL32 KMT5A KRT4 LGR6 LIMK2 LINC01347 LITAF LMCD1 LPAR5 LRRC46 LRRC74BNL LRRK2 LSM3 LTK
LY9 MADCAM1 MAFB MAML2 MEI4 METTL18 MID1 MIER1 MLXIPL MMS22L MRPS31P4 MTND1P23 MYH3 MYPOP NAT1 NBPF10 NEB NELFCD NFKBIA NRP1 NSFP1 NVL OPRL1 OR2A7 OTOGL
OTULINL OVOS2P PARG PCED1A PCLO PDE9A PIK3CG PLAC1 PLCE1 PLXDC2 PPFIBP2 PROM1 PRR29 PRSS30P PUS10 RAB28P5 RAB30 RAB43P1 RGL4 RGS10 RHBDF1 RIMBP3B RINL RNASE10 RNF144B
RNF168 ROCK1P1 RP1-283E3.4 RP11-111M22.2 RP11-134F2.8 RP11-182J1.14 RP11-231C14.4 RP11-313P13.4 RP11-434D12.1 RP11-537E18.1 RP11-552F3.12 RP11-864I4.1 RP9P RPGRIP1L RSAD2 RWDD1 SBK1 SEC16B SGTB SHROOM2 SIGLEC10 SLC25A18 SLC6A1 SLC7A3 SLC9A9
SLFN11 SNUPN SPDYE2B SPSB1 SRFBP1 ST8SIA2 STAC3 STAMBPL1 SYNE3 SYNE4 TBC1D27P TCF20 TET1 TFPT TGIF1 TIPARP TM7SF3 TMEM255A TMEM265 TMEM43 TMPPE TNFRSF13B TPD52L1 TRIM45 TTC16
UBD USP35 USP39 UVSSA VSIG10 VWA1 WDR74 YPEL4 YY2 ZBTB25 ZBTB7C ZDHHC11B ZNF200 ZNF391 ZNF430 ZNF462 ZNF575 ZNF619 ZNF620 ZNF695 ZNF709 ZNF746 ZNF749 ZNF826P ZNF845

Down-regulated or lower (250):
AARSD1 ABCB11 ABHD5 ABLIM1 AC004754.3 AC006014.8 AC008072.1 AC011330.5 AC018641.7 AC092641.2 AC141586.5 ACADS ACOT1 ACOT8 ACSBG1 AD000671.6 ADAMTS14 AGTRAP AK5 AL049829.1 AL109923.1 AL513122.1 AMBP ANKRD16 ANKRD23
AP000304.12 AP003419.11 AP5Z1 ARHGAP15 ARHGEF37 ARMCX7P ASB12 ATF3 ATG10 ATG7 ATP2A2 ATRN B3GAT2 B9D2 BCKDHA BCKDHB BCL2L12 BMPR1B BNIP1 BORCS5 CA5BP1 CACFD1 CALR4P CATSPERG CCDC157
CCDC17 CCDC60 CH17-431G21.1 CHRNA5 CIAO3 CITED4 CLDN10 CORT CPA1 CPNE8 CREG2 CTB-134H23.3 CTC-359D24.3 CTD-2021K4.1 CTD-3088G3.8 DAGLB DCAF15 DDN DENND3 DHX32 DNAJA3 DYNLT2 EAF2 EEF1A1P13 EMCN
EOGT EPM2A EREG ESR1 EXOSC4 EYS FAM114A2 FAM174A FBXO2 FDX1 FEM1A FNIP1 FOXD4 FOXO1 FRAT1 GADD45GIP1 GAN GAS2L1P2 GPD1 GPKOW GPR39 GTF2H2B H1-9P H2BC11 HABP2
HEATR3 HPS1 HSD17B8 ICAM2 IFRD2 IMPA1 ITGB1P1 KCNIP2 KCTD9 KLC3 KLHL30 L3MBTL4 LARP4 LEMD3 LPCAT3 LRG1 LRRC24 LRRC37A LSM10 MAIP1 MAP3K10 MAP4K1 MATN3 MB21D2 MBTPS2
MED14 MIGA2 MLPH MOK MORN2 MRPL13 MRPL38 MRPS11 MRPS6 MTCO1P12 MTIF2 MTMR14 MTRNR2L10 MZT2A NMD3 NOL9 NR5A2 NRIP3 NUTM2B OR2H2 OTUD1 P2RX4 PACRGL PATE4 PCDHA5
PCDHAC1 PDF PEMT PEX7 PIGA PLA2G4B PLCZ1 PMF1-BGLAP PPCS PPIAP22 PPP1R35 PRDM8 PRPS1P2 PZP2P QRSL1 RAET1K RASA4CP RBM14-RBM4 RBM7 RHEBP1 RHEX RP11-190C22.1 RP11-195F19.5 RP11-234B24.6 RP11-309L24.4
RP11-326A19.5 RP11-343C2.9 RP11-439M15.1 RP11-463D19.2 RP11-474G23.1 RP11-619A10.1 RP5-1021I20.4 RPL23AP64 RPL7P3 RRP36 RTN2 SCAMP3 SCN1B SCX SELENOS SEMA4A SEPHS2 SERTAD1 SERTAD3 SH3TC2 SIAH3 SIM2 SLC16A8 SLC25A42 SLC35G2
SLC5A1 SLC61A1 SMCO1 SNAI3 SP6 SRP9P1 SRRM3 STEEP1 STOM STON1-GTF2A1L STRN3 STXBP6 SVOPL TBC1D7 TENT5A TICAM2 TMED1 TMEM115 TMEM121B TMEM147 TMEM220 TMEM38A TMEM45B TMEM74B TRADD
TRIM71 TRNAU1AP TRUB2 TSPAN5 TSSC4 TUSC2 UBE2E2 UBL3 UBXN6 WRAP73 Z97634.3 ZBTB5 ZCCHC4 ZDHHC1 ZDHHC17 ZFP36 ZKSCAN8 ZMYND10 ZNF174 ZNF398 ZNF682 ZNF812P ZNG1C ZNHIT2 ZSWIM4
